Organism: Homo sapiens
Source: Harmonizome dataset NIBR DRUG-seq U2OS MoA Box Gene Expression Profiles
Set type: drug perturbation
Association: gene-drug perturbation associations by differential expression of gene following drug perturbation
Measurement: gene expression by RNA-seq

Decreased expression (1):
- SLC25A3 (solute carrier family 25 member 3)

Set: AA-50-HR61_0.01uM
Dose=0.01uM, Rifampin, RNA Polymerase (Bacterial) Inhibitors;Enzyme Inducers;DNA-Directed RNA Polymerase Inhibitors targeting NR1I2, SLCO1B1, POLRMT (Novartis, 135398735)
Link: https://pubchem.ncbi.nlm.nih.gov/compound/135398735
